Organism: Homo sapiens
Source: Enrichr library LINCS L1000 Chem Pert
Set type: genes differentially expressed after treatment with a drug or compound
Resource: https://clue.io/

Up-regulated or higher (66):
CD40 NOTCH1 CYP2J2 DOCK9 IFNA2 EMC7 ME2 ANP32A NOS3 PTK2B ATP6V0C DUSP5 COL8A2 AP2S1 JUN ADAM10 CCL25 EPOR APOE CBLL1 CDHR1 CCT2 ZPBP PAIP1 DBH
ATP11A UBE2C RBM15B UBQLN2 CRLF2 MAIP1 AK2 SLC27A3 GRID2 STX1A ADCY2 ITGA2B FBXL12 CA14 C5 MNAT1 NMT1 CPA4 DNAH9 ERLIN1 FADS1 CALCRL ESR1 GZMA AGO2
ALG8 AMDHD2 ADH5 SNCA CEP76 DCAF10 SYK ASRGL1 ARID5A CDH3 URI1 CYP3A43 CROCC APEH GDI2 C2CD5

Down-regulated or lower (35):
AGPAT3, AGPAT4, ALPL, AMACR, ARL3, ATP6V0E1, BCKDHB, BHLHE40, CALM1, CCDC33, CGREF1, COPB2, COPZ1, CORO1A, CYB561D2, CYLD, DENR, EPS8L2, HLF, HLTF, HNRNPH2, ID4, IFT74, ITCH, KIF14,
LHX2, MAPKAPK2, NR2F6, NUS1P3, PMPCA, PVR, RECK, RPL3, SASH3, ZNF148

Gene list: CPC006 PC3 6H-dg-041-40.0
